Gene set: bromocriptine-5665
Species: Homo sapiens
Database: Harmonizome dataset CMAP Signatures of Differentially Expressed Genes for Small Molecules
Set type: small molecule perturbation
Association: gene-small molecule associations by differential expression of gene following small molecule perturbation
Measurement: gene expression by microarray

Increased expression (98):
ADAM22, ADGRB3, AHNAK2, ALPK1, APBA2, B3GALT4, BAAT, BHMT2, BTN3A1, C10orf95, C8A, CACNA1I, CACNA2D2, CACNG2, CAMK1D, CCT8, CHRNA10, CLDN15, CPLANE1, CSPG4, CXCR4, CYP4B1, DCT, DGCR8, DOK1,
DSCAM, DUOX1, ECE1, ECM2, ETV6, FAM53B, FGFR1, FPR1, FSHB, FUT6, GABARAPL1, GNA15, GUK1, HFE, HIPK2, HLCS, HOXB5, INPP4A, ITGB8, KCNH2, KCNIP2, KLHDC8A, KRT38, KRTAP5-9, LPCAT4,
LPIN1, LTBP4, MARS1, MED16, MEF2C, MEG3, MEGF6, MIA2, MUC5AC, MYBPC1, MYL11, NDRG2, NKX2-1, NUPR1, OASL, OR2B6, OR7A10, P2RY1, PAK6, PBXIP1, PCDH11Y, PDGFRA, PFKFB2, RAI2, RARA,
RNF208, RNF43, RPL23AP32, SH3BP2, SIM2, SLC12A4, SLC7A11, SMC1A, SPAG11A, TCF25, THBS3, TMBIM1, TREM2, TRIM3, TRPV1, TUBA4B, TXNRD3, UBXN1, UGT2B15, VLDLR, VPS45, ZC4H2, ZNF76

Decreased expression (96):
- ACAD10 (acyl-CoA dehydrogenase family member 10)
- ADGRE5 (adhesion G protein-coupled receptor E5)
- AIM2 (absent in melanoma 2)
- ALS2CL (ALS2 C-terminal like)
- AP4M1 (adaptor related protein complex 4 subunit mu 1)
- APLP1 (amyloid beta precursor like protein 1)
- ARMCX2 (armadillo repeat containing X-linked 2)
- ARRB1 (arrestin beta 1)
- ATAD5 (ATPase family AAA domain containing 5)
- ATP10D (ATPase phospholipid transporting 10D (putative))
- BMERB1 (bMERB domain containing 1)
- BMP15 (bone morphogenetic protein 15)
- CBX8 (chromobox 8)
- CCDC121 (coiled-coil domain containing 121)
- CCZ1B (CCZ1B vacuolar protein trafficking and biogenesis associated)
- CD70 (CD70 molecule)
- CD82 (CD82 molecule)
- CDADC1 (cytidine and dCMP deaminase domain containing 1)
- CDHR2 (cadherin related family member 2)
- CHST2 (carbohydrate sulfotransferase 2)
- CIDEB (cell death inducing DFFA like effector b)
- CRABP1 (cellular retinoic acid binding protein 1)
- CYP26A1 (cytochrome P450 family 26 subfamily A member 1)
- CYP2B7P (cytochrome P450 family 2 subfamily B member 7, pseudogene)
- DUSP2 (dual specificity phosphatase 2)
- EPB41L5 (erythrocyte membrane protein band 4.1 like 5)
- EXOC6B (exocyst complex component 6B)
- FAABTP (fatty acid amide binding transmembrane protein)
- FBRS (fibrosin)
- FBXW7 (F-box and WD repeat domain containing 7)
- FLVCR2 (FLVCR choline and putative heme transporter 2)
- GPR3 (G protein-coupled receptor 3)
- H4C4 (H4 clustered histone 4)
- HERC6 (HECT and RLD domain containing E3 ubiquitin protein ligase family member 6)
- HOXA4 (homeobox A4)
- HS3ST3A1 (heparan sulfate-glucosamine 3-sulfotransferase 3A1)
- HSPA1L (heat shock protein family A (Hsp70) member 1 like)
- HTR1E (5-hydroxytryptamine receptor 1E)
- IFI27 (interferon alpha inducible protein 27)
- IFI35 (interferon induced protein 35)
- IFIT1 (interferon induced protein with tetratricopeptide repeats 1)
- KCNF1 (potassium voltage-gated channel modifier subfamily F member 1)
- KCTD7 (potassium channel tetramerization domain containing 7)
- KLF7 (KLF transcription factor 7)
- KYAT1 (kynurenine aminotransferase 1)
- LIME1 (Lck interacting transmembrane adaptor 1)
- LONRF3 (LON peptidase N-terminal domain and ring finger 3)
- LRRC37A3 (leucine rich repeat containing 37 member A3)
- LZTR1 (leucine zipper like post translational regulator 1)
- MAP3K6 (mitogen-activated protein kinase kinase kinase 6)
- NDRG1 (N-myc downstream regulated 1)
- NPM3 (nucleophosmin/nucleoplasmin 3)
- OPRPN (opiorphin prepropeptide)
- OR7E47P (olfactory receptor family 7 subfamily E member 47 pseudogene)
- OTUD3 (OTU deubiquitinase 3)
- PACS1 (phosphofurin acidic cluster sorting protein 1)
- PDK1 (pyruvate dehydrogenase kinase 1)
- PGR (progesterone receptor)
- PIGL (phosphatidylinositol glycan anchor biosynthesis class L)
- PIM2 (Pim-2 proto-oncogene, serine/threonine kinase)
- PLCXD1 (phosphatidylinositol specific phospholipase C X domain containing 1)
- POLR1F (RNA polymerase I subunit F)
- POM121 (POM121 transmembrane nucleoporin)
- PPP1R3C (protein phosphatase 1 regulatory subunit 3C)
- RFPL3 (ret finger protein like 3)
- RGP1 (RGP1 partner of RAB6A GEF complex)
- RIGI (RNA sensor RIG-I)
- RNF125 (ring finger protein 125)
- S100A2 (S100 calcium binding protein A2)
- SCN10A (sodium voltage-gated channel alpha subunit 10)
- SLC12A5 (solute carrier family 12 member 5)
- SLC9A8 (solute carrier family 9 member A8)
- SP1 (Sp1 transcription factor)
- TASL (TLR adaptor interacting with endolysosomal SLC15A4)
- TDRD12 (tudor domain containing 12)
- TGFBR3 (transforming growth factor beta receptor 3)
- TIMM50 (translocase of inner mitochondrial membrane 50)
- TNFRSF11A (TNF receptor superfamily member 11a)
- TSC22D4 (TSC22 domain family member 4)
- VIM (vimentin)
- VWA1 (von Willebrand factor A domain containing 1)
- WDR33 (WD repeat domain 33)
- WDR91 (WD repeat domain 91)
- XRCC3 (X-ray repair cross complementing 3)
- ZBTB39 (zinc finger and BTB domain containing 39)
- ZMAT5 (zinc finger matrin-type 5)
- ZNF428 (zinc finger protein 428)
- ZNF506 (zinc finger protein 506)
- ZNF516 (zinc finger protein 516)
- ZNF586 (zinc finger protein 586)
- ZNF696 (zinc finger protein 696)
- ZNF747 (zinc finger protein 747)
- ZNF750 (zinc finger protein 750)
- ZNF770 (zinc finger protein 770)
- ZNF8 (zinc finger protein 8)
- ZSCAN26 (zinc finger and SCAN domain containing 26)
